# CB-12-HC20_1uM

Organism: Homo sapiens
Source: Harmonizome dataset NIBR DRUG-seq U2OS MoA Box Gene Expression Profiles
Set type: drug perturbation
Association: gene-drug perturbation associations by differential expression of gene following drug perturbation
Measurement: gene expression by RNA-seq

Dose=1uM, Palmidrol, Cannabinoid CB2 Agonists targeting CNR2, GPR55 (Novartis, 4671)

Increased expression (27):
- RPLP2 (ribosomal protein lateral stalk subunit P2)
- POLR2L (RNA polymerase II, I and III subunit L)
- RPL37 (ribosomal protein L37)
- ROMO1 (reactive oxygen species modulator 1)
- FAU (FAU ubiquitin like and ribosomal protein S30 fusion)
- PSMB6 (proteasome 20S subunit beta 6)
- RPLP1 (ribosomal protein lateral stalk subunit P1)
- RPS27 (ribosomal protein S27)
- NDUFA9 (NADH:ubiquinone oxidoreductase subunit A9)
- RPL38 (ribosomal protein L38)
- RPL37A (ribosomal protein L37a)
- OST4 (oligosaccharyltransferase complex subunit 4, non-catalytic)
- ELOB (elongin B)
- RPS21 (ribosomal protein S21)
- NDUFB1 (NADH:ubiquinone oxidoreductase subunit B1)
- ATP5MF (ATP synthase membrane subunit f)
- SNRPD2 (small nuclear ribonucleoprotein D2 polypeptide)
- UBA52 (ubiquitin A-52 residue ribosomal protein fusion product 1)
- TMSB10 (thymosin beta 10)
- COX6B1 (cytochrome c oxidase subunit 6B1)
- TMEM258 (transmembrane protein 258)
- RPLP0 (ribosomal protein lateral stalk subunit P0)
- S100A6 (S100 calcium binding protein A6)
- UQCR10 (ubiquinol-cytochrome c reductase, complex III subunit X)
- MRPL14 (mitochondrial ribosomal protein L14)
- NME1 (NME/NM23 nucleoside diphosphate kinase 1)
- RPL27 (ribosomal protein L27)

Decreased expression (22):
- NFKBIA (NFKB inhibitor alpha)
- RPL11 (ribosomal protein L11)
- RXYLT1 (ribitol xylosyltransferase 1)
- RBPJ (recombination signal binding protein for immunoglobulin kappa J region)
- LRRC37B (leucine rich repeat containing 37B)
- PPDPF (pancreatic progenitor cell differentiation and proliferation factor)
- NFKB1 (nuclear factor kappa B subunit 1)
- GFM2 (GTP dependent ribosome recycling factor mitochondrial GFM2)
- TARDBP (TAR DNA binding protein)
- KPNB1 (karyopherin subunit beta 1)
- MAGED1 (MAGE family member D1)
- DAND5 (DAN domain BMP antagonist family member 5)
- CMTM3 (CKLF like MARVEL transmembrane domain containing 3)
- SF3B6 (splicing factor 3b subunit 6)
- INTS4 (integrator complex subunit 4)
- PDIA6 (protein disulfide isomerase family A member 6)
- RNF11 (ring finger protein 11)
- TOR1B (torsin family 1 member B)
- BRF2 (BRF2 general transcription factor IIIB subunit)
- SAV1 (salvador family WW domain containing protein 1)
- CDC20 (cell division cycle 20)
- RPS14 (ribosomal protein S14)

Link: https://pubchem.ncbi.nlm.nih.gov/compound/4671
